Organism: Homo sapiens
Source: Harmonizome dataset Carcinogenome Chemical Perturbation Carcinogenicity Signatures
Set type: small molecule perturbation
Association: gene-small molecule perturbation associations by differential expression of gene following small molecule perturbation
Measurement: gene expression by L1000 assay

Increased expression (42):
- ADAT1 (adenosine deaminase tRNA specific 1)
- GARRE1 (granule associated Rac and RHOG effector 1)
- FGFR4 (fibroblast growth factor receptor 4)
- DNAJB2 (DnaJ heat shock protein family (Hsp40) member B2)
- CCP110 (centriolar coiled-coil protein 110)
- IDE (insulin degrading enzyme)
- NFKBIE (NFKB inhibitor epsilon)
- ALPK1 (alpha kinase 1)
- PHACTR4 (phosphatase and actin regulator 4)
- MUC1 (mucin 1, cell surface associated)
- ABHD18 (abhydrolase domain containing 18)
- VEZT (vezatin, adherens junctions transmembrane protein)
- TRAPPC13 (trafficking protein particle complex subunit 13)
- PHKA1 (phosphorylase kinase regulatory subunit alpha 1)
- ARPIN-AP3S2 (ARPIN-AP3S2 readthrough)
- CCL2 (C-C motif chemokine ligand 2)
- PCDHGA8 (protocadherin gamma subfamily A, 8)
- IKBKE (inhibitor of nuclear factor kappa B kinase subunit epsilon)
- COMP (cartilage oligomeric matrix protein)
- NUCB2 (nucleobindin 2)
- WWC2 (WW and C2 domain containing 2)
- ZNF273 (zinc finger protein 273)
- STARD5 (StAR related lipid transfer domain containing 5)
- ESRRG (estrogen related receptor gamma)
- CADM1 (cell adhesion molecule 1)
- GINS4 (GINS complex subunit 4)
- CCNA1 (cyclin A1)
- THBS2 (thrombospondin 2)
- PODNL1 (podocan like 1)
- YTHDF1 (YTH N6-methyladenosine RNA binding protein F1)
- DFFA (DNA fragmentation factor subunit alpha)
- RBM41 (RNA binding motif protein 41)
- MBOAT2 (membrane bound glycerophospholipid O-acyltransferase 2)
- ADAP2 (ArfGAP with dual PH domains 2)
- H2AZ2 (H2A.Z variant histone 2)
- ZNF611 (zinc finger protein 611)
- PRR11 (proline rich 11)
- GNE (glucosamine (UDP-N-acetyl)-2-epimerase/N-acetylmannosamine kinase)
- MAGT1 (magnesium transporter 1)
- XRCC2 (X-ray repair cross complementing 2)
- FGG (fibrinogen gamma chain)
- KCNK5 (potassium two pore domain channel subfamily K member 5)

Decreased expression (32):
- THAP11 (THAP domain containing 11)
- HSPA8 (heat shock protein family A (Hsp70) member 8)
- IARS2 (isoleucyl-tRNA synthetase 2, mitochondrial)
- HAT1 (histone acetyltransferase 1)
- CAB39 (calcium binding protein 39)
- MAPK13 (mitogen-activated protein kinase 13)
- TLCD3A (TLC domain containing 3A)
- HMG20B (high mobility group 20B)
- MSMO1 (methylsterol monooxygenase 1)
- GTF2E2 (general transcription factor IIE subunit 2)
- XPNPEP1 (X-prolyl aminopeptidase 1)
- RPS5 (ribosomal protein S5)
- G3BP1 (G3BP stress granule assembly factor 1)
- TNIP1 (TNFAIP3 interacting protein 1)
- RPL34 (ribosomal protein L34)
- RPL6 (ribosomal protein L6)
- EIF3D (eukaryotic translation initiation factor 3 subunit D)
- TRIP12 (thyroid hormone receptor interactor 12)
- RPL11 (ribosomal protein L11)
- RPS27 (ribosomal protein S27)
- RPS29 (ribosomal protein S29)
- TBX3 (T-box transcription factor 3)
- ACTG1 (actin gamma 1)
- EIF3L (eukaryotic translation initiation factor 3 subunit L)
- RPL21 (ribosomal protein L21)
- RPS11 (ribosomal protein S11)
- MIDEAS (mitotic deacetylase associated SANT domain protein)
- NOP53 (NOP53 ribosome biogenesis factor)
- OLA1 (Obg like ATPase 1)
- ZNF266 (zinc finger protein 266)
- JAK1 (Janus kinase 1)
- RPL37 (ribosomal protein L37)

Set: CRCGN016_MCF10A.WT.HP_24H:O12
estrone 11.35 um perturbation at 24 h in MCF10A.WT.HP (Carcinogenome)
